Gene set: CPC006 RKO 6H-simvastatin-10.0
Species: Homo sapiens
Database: Enrichr library LINCS L1000 Chem Pert
Set type: genes differentially expressed after treatment with a drug or compound
Resource: https://clue.io/

Up-regulated or higher (130):
ECH1, EPHA3, PAGR1, COX7A2, EDA2R, RREB1, CFAP68, TBC1D1, WASHC3, NCK1, NEUROD6, XPNPEP2, BCAR3, DTNA, RFPL2, LILRB3, HNRNPL, TCF20, ZWINT, ALDOA, PIGH, CLIP1, SERPINE1, PKLR, IFNW1,
CALHM2, PPFIBP2, KAZALD1, IFNGR1, COPS7B, BAD, FBXO9, STX1A, ARHGAP33, RTN3, POU3F2, APMAP, TMEM106C, HNRNPA3, HTR3A, LOX, DKFZP434A062, JAK3, PPP2R5D, ASB4, ARF6, COCH, PATJ, SLC3A2, BAG3,
NPM1, RAB11FIP2, SLC22A1, CTSL, UCP3, TJP1, TRAM2, SLC30A10, CLN8, WSB1, PRY, KRT4, PPP1R7, H2BC8, ITGA5, JUN, PPP1R14B, ST8SIA3, PLCE1, GAPDH, SSTR3, NUSAP1, AGL, ENDOU, CXCR4,
IPO9, PLXNA1, HTR5A, CAPG, KAT7, DTX2, KCNJ12, CDC14B, IGHMBP2, MAP3K7, NPAT, PPIA, GOLGA2, CCKBR, GUF1, ITCH, GJB3, HAVCR1, HTT, COL4A3, CAPN10, NPEPL1, L1CAM, C5, FRMPD1,
REEP4, CRTC3, CPD, TALDO1, HUS1, LMX1B, ATP6V0E1, PWP1, PPIE, LDLRAP1, NOX4, ALOX5AP, TANC2, RPL18, LOC100508797, LIMCH1, XK, ATXN2L, NOX1, ENPP1, STK38, PYGL, OTOF, CTNNAL1, ALDH7A1,
KHDRBS3, COPS8, IGHM, COX7B, NPY

Down-regulated or lower (60):
- MAN2B1 (mannosidase alpha class 2B member 1)
- ATRX (ATRX chromatin remodeler)
- ABCA2 (ATP binding cassette subfamily A member 2)
- UTP25 (UTP25 small subunit processome component)
- HSD17B12 (hydroxysteroid 17-beta dehydrogenase 12)
- EPRS1 (glutamyl-prolyl-tRNA synthetase 1)
- DYNC2LI1 (dynein cytoplasmic 2 light intermediate chain 1)
- ARIH1 (ariadne RBR E3 ubiquitin protein ligase 1)
- CREBBP (CREB binding lysine acetyltransferase)
- FKBP4 (FKBP prolyl isomerase 4)
- ASAP3 (ArfGAP with SH3 domain, ankyrin repeat and PH domain 3)
- AKT3 (AKT serine/threonine kinase 3)
- LINC00588 (long independently transcribed non-coding RNA 588)
- GATA3 (GATA binding protein 3)
- CPNE1 (copine 1)
- HTRA1 (HtrA serine peptidase 1)
- HCG4 (HLA complex group 4)
- CYB5B (cytochrome b5 type B)
- CROCC (ciliary rootlet coiled-coil, rootletin)
- ADGRE5 (adhesion G protein-coupled receptor E5)
- TBC1D9B (TBC1 domain family member 9B)
- GLP2R (glucagon like peptide 2 receptor)
- GDI2 (GDP dissociation inhibitor 2)
- SBSPON (somatomedin B and thrombospondin type 1 domain containing)
- ISL1 (ISL LIM homeobox 1)
- ASF1B (anti-silencing function 1B histone chaperone)
- CEACAM5 (CEA cell adhesion molecule 5)
- CADM4 (cell adhesion molecule 4)
- CDKN2A (cyclin dependent kinase inhibitor 2A)
- GP9 (glycoprotein IX platelet)
- ADAM3A (ADAM metallopeptidase domain 3A (pseudogene))
- ARID3B (AT-rich interaction domain 3B)
- DNAJC4 (DnaJ heat shock protein family (Hsp40) member C4)
- BABAM2 (BRISC and BRCA1 A complex member 2)
- GOLPH3L (golgi phosphoprotein 3 like)
- BHMT2 (betaine--homocysteine S-methyltransferase 2)
- CYP2D6 (cytochrome P450 family 2 subfamily D member 6 (gene/pseudogene))
- CDC45 (cell division cycle 45)
- CCDC25 (coiled-coil domain containing 25)
- GJB5 (gap junction protein beta 5)
- AGA (aspartylglucosaminidase)
- CEP83 (centrosomal protein 83)
- ETHE1 (ETHE1 persulfide dioxygenase)
- ADAM23 (ADAM metallopeptidase domain 23)
- DIAPH1 (diaphanous related formin 1)
- DKFZP547G183
- APOOL (apolipoprotein O like)
- FOXJ3 (forkhead box J3)
- DYRK2 (dual specificity tyrosine phosphorylation regulated kinase 2)
- NMT1 (N-myristoyltransferase 1)
- ADAM2 (ADAM metallopeptidase domain 2)
- DENR (density regulated re-initiation and release factor)
- ACO2 (aconitase 2)
- CIB2 (calcium and integrin binding family member 2)
- ADGRB3 (adhesion G protein-coupled receptor B3)
- BIRC5 (baculoviral IAP repeat containing 5)
- ACSL5 (acyl-CoA synthetase long chain family member 5)
- CNOT6 (CCR4-NOT transcription complex subunit 6)
- CLSTN1 (calsyntenin 1)
- MTNAP1 (mitochondrial nucleoid associated protein 1)
